Set: BB-62-MS83_1uM
Species: Homo sapiens
Database: Harmonizome dataset NIBR DRUG-seq U2OS MoA Box Gene Expression Profiles
Description: Dose=1uM, (R)-3-Cyclopentyl-2-[4-(4-methyl-piperazine-1-sulfonyl)-phenyl]-N-(5-morpholin-4-yl-thiazolo[5,4-b]pyridin-2-yl)-propionamide targeting GCK (Novartis, 59463485)
Link: https://pubchem.ncbi.nlm.nih.gov/compound/59463485
Set type: drug perturbation
Association: gene-drug perturbation associations by differential expression of gene following drug perturbation
Measurement: gene expression by RNA-seq

Increased expression (55):
APRT, LGALS1, CDC20, GAPDH, GNAS, NOC4L, ARPC4-TTLL3, HSPB1, SSR4, IFITM3, TMEM9, PHPT1, TECR, COX8A, MCM4, PUSL1, TIMP1, KRT17, BCAR1, WDR13, PTRHD1, SYTL1, NDUFA11, NDUFS7, RHOG,
PRR11, NSMCE1, BLVRB, MFAP2, HSD17B10, COX5B, EIF5AL1, TMEM147, TIMM17B, RPL28, LMNA, ECI1, IMPDH2, BCO1, ANXA2, ROMO1, NDUFB7, CIB1, SCAND1, WASF2, ZNRD2, AURKAIP1, SEC61A1, GPAA1, PRDX5,
FAHD2A, RPL18, UBE2C, UBXN6, HGS

Decreased expression (110):
- FXN (frataxin)
- ANXA5 (annexin A5)
- NDEL1 (nudE neurodevelopment protein 1 like 1)
- RCAN2 (regulator of calcineurin 2)
- RPL39L (ribosomal protein L39 like)
- RPS12 (ribosomal protein S12)
- MYC (MYC proto-oncogene, bHLH transcription factor)
- YBX3 (Y-box binding protein 3)
- ERH (ERH mRNA splicing and mitosis factor)
- VDAC3 (voltage dependent anion channel 3)
- EEF1A1 (eukaryotic translation elongation factor 1 alpha 1)
- HEMK1 (HemK methyltransferase 1, mitochondrial release factors N(5)-glutamine)
- HDGFL3 (HDGF like 3)
- RPS3A (ribosomal protein S3A)
- SALL2 (spalt like transcription factor 2)
- MAPK1 (mitogen-activated protein kinase 1)
- MRFAP1 (Morf4 family associated protein 1)
- CAPRIN1 (cell cycle associated protein 1)
- MAGEA12 (MAGE family member A12)
- RBM3 (RNA binding motif protein 3)
- C12orf75 (chromosome 12 open reading frame 75)
- CEP70 (centrosomal protein 70)
- PIAS2 (protein inhibitor of activated STAT 2)
- GTF2E2 (general transcription factor IIE subunit 2)
- CASP6 (caspase 6)
- EIF4G2 (eukaryotic translation initiation factor 4 gamma 2)
- RPS8 (ribosomal protein S8)
- LRPPRC (leucine rich pentatricopeptide repeat containing)
- TIPRL (TOR signaling pathway regulator)
- PSPC1 (paraspeckle component 1)
- SARAF (store-operated calcium entry associated regulatory factor)
- TPT1 (tumor protein, translationally-controlled 1)
- HMGN3 (high mobility group nucleosomal binding domain 3)
- SRSF2 (serine and arginine rich splicing factor 2)
- EMC7 (ER membrane protein complex subunit 7)
- SPPL3 (signal peptide peptidase like 3)
- SLC7A1 (solute carrier family 7 member 1)
- PFN2 (profilin 2)
- PPP2R5C (protein phosphatase 2 regulatory subunit B'gamma)
- PAICS (phosphoribosylaminoimidazole carboxylase and phosphoribosylaminoimidazolesuccinocarboxamide synthase)
- GPBP1 (GC-rich promoter binding protein 1)
- PPP4R3A (protein phosphatase 4 regulatory subunit 3A)
- SELENOK (selenoprotein K)
- RABEPK (Rab9 effector protein with kelch motifs)
- SRSF7 (serine and arginine rich splicing factor 7)
- RPL23A (ribosomal protein L23a)
- SNRPG (small nuclear ribonucleoprotein polypeptide G)
- MCM3 (minichromosome maintenance complex component 3)
- TOR1A (torsin family 1 member A)
- MGST1 (microsomal glutathione S-transferase 1)
- HPS6 (HPS6 biogenesis of lysosomal organelles complex 2 subunit 3)
- EDEM1 (ER degradation enhancing alpha-mannosidase like protein 1)
- PABPC4 (poly(A) binding protein cytoplasmic 4)
- ARMCX2 (armadillo repeat containing X-linked 2)
- PIGC (phosphatidylinositol glycan anchor biosynthesis class C)
- RAN (RAN, member RAS oncogene family)
- TMEM45A (transmembrane protein 45A)
- MIA3 (MIA SH3 domain ER export factor 3)
- ZWINT (ZW10 interacting kinetochore protein)
- CALCOCO1 (calcium binding and coiled-coil domain 1)
- RPS6 (ribosomal protein S6)
- GADD45A (growth arrest and DNA damage inducible alpha)
- TMA7 (translation machinery associated 7 homolog)
- LZIC (leucine zipper and CTNNBIP1 domain containing)
- SERPINE2 (serpin family E member 2)
- PRDM2 (PR/SET domain 2)
- PCLO (piccolo presynaptic cytomatrix protein)
- SDHAF3 (succinate dehydrogenase complex assembly factor 3)
- CHMP5 (charged multivesicular body protein 5)
- MUSK (muscle associated receptor tyrosine kinase)
- BOD1 (biorientation of chromosomes in cell division 1)
- CAPZA1 (capping actin protein of muscle Z-line subunit alpha 1)
- STYX (serine/threonine/tyrosine interacting protein)
- KATNAL1 (katanin catalytic subunit A1 like 1)
- USP1 (ubiquitin specific peptidase 1)
- SMG1 (SMG1 nonsense mediated mRNA decay associated PI3K related kinase)
- CBX1 (chromobox 1)
- MAGEF1 (MAGE family member F1)
- CKS1B (CDC28 protein kinase regulatory subunit 1B)
- AP3S1 (adaptor related protein complex 3 subunit sigma 1)
- RPS20 (ribosomal protein S20)
- RPS23 (ribosomal protein S23)
- KRT10 (keratin 10)
- SRSF1 (serine and arginine rich splicing factor 1)
- SQLE (squalene epoxidase)
- LIN28A (lin-28 RNA binding posttranscriptional regulator A)
- TMX1 (thioredoxin related transmembrane protein 1)
- NABP2 (nucleic acid binding protein 2)
- FAM91A1 (family with sequence similarity 91 member A1)
- EPC1 (enhancer of polycomb 1)
- CMAS (cytidine monophosphate N-acetylneuraminic acid synthetase)
- CBFB (core-binding factor subunit beta)
- BMS1 (BMS1 ribosome biogenesis factor)
- ARPC2 (actin related protein 2/3 complex subunit 2)
- FJX1 (four-jointed box kinase 1)
- PLK2 (polo like kinase 2)
- NBEAL1 (neurobeachin like 1)
- EIF4H (eukaryotic translation initiation factor 4H)
- CCNL2 (cyclin L2)
- TMEM167A (transmembrane protein 167A)
- SRSF11 (serine and arginine rich splicing factor 11)
- TPR (translocated promoter region, nuclear basket protein)
- RPL12 (ribosomal protein L12)
- CLTCL1 (clathrin heavy chain like 1)
- TOMM5 (translocase of outer mitochondrial membrane 5)
- POLR1D (RNA polymerase I and III subunit D)
- TM7SF3 (transmembrane 7 superfamily member 3)
- HIVEP3 (HIVEP zinc finger 3)
- MB21D2 (Mab-21 domain containing 2)
- OTULIN (OTU deubiquitinase with linear linkage specificity)
